Set: CB-24-FA25_1uM
Species: Homo sapiens
Database: Harmonizome dataset NIBR DRUG-seq U2OS MoA Box Gene Expression Profiles
Description: Dose=1uM, Spiperone (Novartis, 5265)
Link: https://pubchem.ncbi.nlm.nih.gov/compound/5265
Set type: drug perturbation
Association: gene-drug perturbation associations by differential expression of gene following drug perturbation
Measurement: gene expression by RNA-seq

Increased expression (62):
- SERP1 (stress associated endoplasmic reticulum protein 1)
- NDUFA11 (NADH:ubiquinone oxidoreductase subunit A11)
- TIMP1 (TIMP metallopeptidase inhibitor 1)
- C12orf57 (chromosome 12 open reading frame 57)
- LGALS1 (galectin 1)
- HSD17B10 (hydroxysteroid 17-beta dehydrogenase 10)
- LMNA (lamin A/C)
- RPS15 (ribosomal protein S15)
- KRT17 (keratin 17)
- TBCB (tubulin folding cofactor B)
- ACOD1 (aconitate decarboxylase 1)
- RPL28 (ribosomal protein L28)
- S100A6 (S100 calcium binding protein A6)
- RABAC1 (Rab acceptor 1)
- FAU (FAU ubiquitin like and ribosomal protein S30 fusion)
- ROMO1 (reactive oxygen species modulator 1)
- GSTP1 (glutathione S-transferase pi 1)
- ZNRD2 (zinc ribbon domain containing 2)
- SSR4 (signal sequence receptor subunit 4)
- EIF3G (eukaryotic translation initiation factor 3 subunit G)
- COX8A (cytochrome c oxidase subunit 8A)
- SEC61A1 (SEC61 translocon subunit alpha 1)
- PAFAH1B3 (platelet activating factor acetylhydrolase 1b catalytic subunit 3)
- KRT8 (keratin 8)
- NDUFA3 (NADH:ubiquinone oxidoreductase subunit A3)
- CDC20 (cell division cycle 20)
- DOCK2 (dedicator of cytokinesis 2)
- UQCR11 (ubiquinol-cytochrome c reductase, complex III subunit XI)
- FKBP1A (FKBP prolyl isomerase 1A)
- PHGDH (phosphoglycerate dehydrogenase)
- BLVRB (biliverdin reductase B)
- NDUFB10 (NADH:ubiquinone oxidoreductase subunit B10)
- COX5B (cytochrome c oxidase subunit 5B)
- NTHL1 (nth like DNA glycosylase 1)
- VDAC2 (voltage dependent anion channel 2)
- APEH (acylaminoacyl-peptide hydrolase)
- IER3 (immediate early response 3)
- HSPB1 (heat shock protein family B (small) member 1)
- ATP5ME (ATP synthase membrane subunit e)
- IMPDH2 (inosine monophosphate dehydrogenase 2)
- PLAC8 (placenta associated 8)
- GPC1 (glypican 1)
- MICALL2 (MICAL like 2)
- PTOV1 (PTOV1 extended AT-hook containing adaptor protein)
- NAA38 (N-alpha-acetyltransferase 38, NatC auxiliary subunit)
- SCAND1 (SCAN domain containing 1)
- PCOLCE (procollagen C-endopeptidase enhancer)
- MRPL40 (mitochondrial ribosomal protein L40)
- NDUFA13 (NADH:ubiquinone oxidoreductase subunit A13)
- HCFC1R1 (host cell factor C1 regulator 1)
- MMP14 (matrix metallopeptidase 14)
- NDUFB7 (NADH:ubiquinone oxidoreductase subunit B7)
- SNRPD2 (small nuclear ribonucleoprotein D2 polypeptide)
- POLR2E (RNA polymerase II, I and III subunit E)
- RPS5 (ribosomal protein S5)
- SMARCD2 (SWI/SNF related BAF chromatin remodeling complex subunit D2)
- ASPSCR1 (ASPSCR1 tether for SLC2A4, UBX domain containing)
- PLXNB2 (plexin B2)
- ELOB (elongin B)
- COX6B1 (cytochrome c oxidase subunit 6B1)
- JTB (jumping translocation breakpoint)
- TGM2 (transglutaminase 2)

Decreased expression (144):
WBP11, NOLC1, LUC7L3, STMN1, AP3M1, CCZ1B, RGS10, UBE2Q1, HENMT1, HNRNPAB, DCTPP1, TUBB6, RASGRP2, PPP2R5C, YBX1, CCSER2, ATXN2, ACTG1, RRAGA, PCLAF, SIN3B, CBX4, MRGBP, RMDN3, CALM2,
MTCH1, CKAP5, APEX2, SRSF9, KAT7, TRIR, RNF7, TBC1D2, APPBP2, TLCD5, SGPL1, THEM4, MAGED1, HNRNPK, COTL1, RPL12, RPS23, RBM3, TPT1, PPP1CB, GLRX, RMI2, TARDBP, TMEM45A, FJX1,
RWDD2B, SEH1L, SRSF2, MCM3, TAF9, SUMO2, YBX3, SPECC1, TOMM5, MIF4GD, TOR3A, ANAPC7, CCNG1, SFPQ, CDCA8, AKIRIN1, ATF3, RPS20, MRM2, NSG1, MMP9, EGFLAM, EMC4, U2AF2, SURF2,
HNRNPA2B1, TIPRL, ISCU, ZFR, RPL27A, NUDT4, TSLIG3A, EIF5A2, PTK2, CNBP, SMYD2, SPPL2A, SEC31A, ELL, ZC3HAV1, ZNF749, LDLR, NDUFB5, STRN, RAB24, OGA, SMG1, TIAM1, EIF2A, C1orf122,
DNAJC5, PTMA, SSRP1, RPAP1, AUTS2, TRIM37, GNAS, CHDH, IVNS1ABP, SNRPG, SIK3, UBR7, SLC16A2, TMEM123, DNMT1, DBI, RPS6, COMMD3, USP32, HIF1A, NFKBIA, OLA1, NME1-NME2, RPL34, EIF3J,
TPM1, ZNF655, ASTN2, GHITM, YWHAZ, AZIN1, ASAP1, TPCN2, HDHD5, AHNAK, COA4, DYNLL1, PHF14, HNRNPD, PLPP4, MYBBP1A, MAX, CBX8, LAPTM4B
